Organism: Mus musculus
Source: Enrichr library Drug Perturbations from GEO
Set type: genes differentially expressed after treatment with a drug or compound
Resource: http://www.ncbi.nlm.nih.gov/geo/

Up-regulated or higher (219):
Rpl32 Ldhb Dhx15 Hnrnpu Cox6c Glul Scg2 Ptgds LOC100048552 Rpl17-ps10 Cox5b Ndufb10 Iqsec3 Rps15a Ppp1r3c Rps26 Ptma Hspa8 Gm5805 Rpl9 Calm2 Rpl14 Rapgef2 Gjb6 Ndufa8
Hivep2 Rps21 Cox6b1 Gm16374 Ppp3r1 Hpf1 Mt2 Hsp90aa1 Rpl24 Chgb Homer1 Enpp2 Rps27rt Rpl18a LOC100503055 Gm6402 Spin1 LOC630855 Slc39a10 Zdhhc14 Bdnf Mcts1 Morf4l1 Luc7l3 LOC100044627
Hax1 BC094435 Rps24 Tmsb4x Rpl17-ps9 Amd1 Manf Cox4i1 Atp5f1c Ttr Tcp1 Rps23 Dnajb1 Psmd14 Pdcd5 Sec61g Xist Rps19 Sgk1 Kifbp Dennd11 Snu13 Tmsb10 Psma3 Atp5f1e
Gm12508 Cryab Vps28 Rps4x Sipa1l1 Ndufs8 Cox7a2 Snx3 Ndufa5 Naca Bhlhe22 Sap18b Rps3a1 Nrn1 Malat1 Fth1 Zbtb16 Cox14 Rpl21 Ddx5 Atp5mj Rbbp7 Gm10335 Gm10221 Hsp90b1
Rpl36al Mrpl12 Vip H2bc4 Nme2 Morf4l1-ps1 Rps14 Xbp1 Ramac Hnrnpa2b1 Rps25 Prickle2 Atp5mf Rps5 Cacybp Hspa1b Rpl23a Rps6-ps4 Dio2 Btbd10 Hsp90ab1 Rpl35 Rpl31-ps12 Rpl14-ps1 Rpl27a
Rpl15 Rpl13a Ppm1e Ndufs7 Pcdh8 Snord47 Chchd10 Rpl4 Tubb5 Sorl1 Hint1 Rpl38 Wipf3 Rpn1 Rpl37a LOC100504949 GM19420 Gm10709 Rpl13 Rps11 Gm6788 Atp5po Fam107a Tuba1a Ubb-ps
Rpl22l1 Gfod1 Uqcrh Clu Spcs2 Uqcrb Srsf9 Rpl23 Mbnl2 Selenop Fau Rpl41 Hspb1 Snf8 Rps15 Htra1 Fam81a Pla2g7 Rpl35a Epc2 Chordc1 Ifrd1 Hmgn1 Rps12-ps24 Gm10268
Hsph1 Rpl7a Ndufs5 H2bc13 Rpl10 Rplp2 Unc80 Nme1 Rps17 Ndufa13 Rpl26 Ndufb11 Enc1 Ranbp9 Slc2a1 C78339 Iqschfp Rps28 Cycs Dnaja1 Egr3 Rpl37rt R3hdm1 Pam Rpl39
Rplp1 Uba52 Zbtb11 Slc5a3 Gm13430 Slc25a3 Cst3 Pam16 Atp5me Rpl19 Timm8b Amph Hspa5 Hnrnpc Rpl7 Snrpd2 Gm10269 Nefl Klhl9

Down-regulated or lower (381):
2310022B05Rik, 2310061I04Rik, 2900097C17RIK, Aamp, Aatk, Abhd8, Abi2, Aco2, Actb, Actg1, Adgrl1, Aldoa, Aldoc, Alg2, Amfr, Ank, Anxa5, Ap2m1, Ap3s1, Apbb1, Aplp1, Apoe, App, Arf1, Arf3,
Arfgap1, Arhgdia, Arl2bp, Arln, Asphd2, Atp1a3, Atp1b2, Atp5f1a, Atp5pb, Atp6ap1, Atp6ap2, Atp6v0c, Atp6v0e2, Atp6v1a, Atp6v1b2, Atp6v1c1, Atp6v1g2, Atp9a, Atxn7l3, B230337E12Rik, B3GNT1, Bag6, Basp1, Bcan, Bex1,
Bmerb1, Brd2, Brsk1, Bsg, Btg2, Ca11, Hpca, Cadm4, Calm1, Camk2a, Camk2b, Camk2g, Camta2, Cbx6, Cd81, Celsr2, Cend1, Cfl1, Chd3, Chst1, Ckb, Clstn1, Cnih2, Cntn1, Coro2b,
Cplx1, Cplx2, Cpne5, Cpne6, Creld1, Crmp1, Cspg5, Ctbp1, Ctnnb1, Ctsd, Ctxn1, Cx3cl1, Cyfip2, Cyp46a1, Dapk1, Dbn1, Dbp, Dctn2, Ddx3x, Dennd5a, Diras2, Dnm1, Drap1, Drd1, Dtx3,
Dusp1, Dusp6, Dynll2, Eef1a2, Eef2, Egr1, Ehmt2, Eid1, Eif2s3x, Eif3f, Eif5a, Emc10, Eno1b, Eno2, Epn1, Ero1a, Fabp5, Faim2, Fasn, Fbxl16, Fkbp8, Flot1, Flot2, Flywch1, Fos,
Ftl2-ps, Gabarapl1, Gabbr1, Gapdh, Gdi1, Glyr1, Gm11702, Gm12191, GM19558, GM3601, Gm5526, Gnb1, Gnb2, Gpm6a, Gps1, Grik5, Grin1, Grina, Grk2, Gsk3a, Gstp1, Hba-a2, Hbb-b1, Hk1, Hpcal4,
Icam5, Id4, Igsf8, Iscu, Itm2b, Itm2c, Jph4, Junb, Jund, Kcnc2, Kctd13, Kctd17, Kif5a, Kifc2, Klc1, Klc2, Klhl23, L1cam, Lamp1, Ldha, Lingo1, Lrp11, Ly6h, Lynx1, Lzts3,
Maged1, Magee1, Map1lc3a, Map2k1, Map7d1, Mapk3, Mapk8ip2, Mapre3, Mast3, Meg3, Mela, Mfge8, Mid1ip1, Mink1, Mlf2, Mrfap1, Mt3, Mag, Psap, Mtch1, Myh10, Nbea, Ncdn, Nckipsd, Ndfip1, Ndrg2,
Ndrg3, Ndrg4, Nedd8, Nefh, Nell2, Nnat, Arc, Npas4, Cnp, Nptn, Nr2f1, Nr4a1, Nrbp2, Nrgn, Nsf, Nsfl1c, Nsg1, Nsg2, Oaz1, Osbpl1a, Pacsin1, Papss1, Pcdhga10, Pcp4, Pcsk1n,
Pcsk2, Pde1b, Pdxp, Pea15a, Pebp1, Penk, Pfkm, Pgam1, Pgap4, Pgk1, Phyhip, Pink1, Pisd, Pja2, Pkm, Pld3, Plekhb1, Plekhb2, Plp1, Plppr2, Ccn3, Pmch, Polr2m, Ppp1ca, Ppp1r1b,
Prdx5, Mbp, Prkar1b, Prkcb, Prkcd, Prkcg, Prnp, Prxl2b, Psd, Psmd3, Ptk2b, Ptms, Ptprn, Pygb, Qdpr, Rab1b, Rab3a, Rab6a, Rabac1, Rap1gap, Rap1gap2, Rapgef4, Rasd2, Rasgrf1, Rbm3,
Reep5, Rell2, Retreg2, Rhbdl1, Rhob, Rims1, Rnf167, Rnf187, Rnf208, Snurf, Rogdi, Rph3a, Rtn1, Rtn3, Scamp5, Scd2, Scn4b, Sdhc, Selenow, Septin5, Septin7, Sez6l2, Sgta, Sgtb, Sh3gl2,
Sh3glb2, Slc12a5, Slc17a7, Slc22a17, Slc24a3, Slc25a22, Slc25a23, Slc30a3, Slitrk1, Smap2, Smim48, Snap25, Snap91, Sncb, Snn, Sparcl1, Spock2, Sptan1, Sptbn2, Sqstm1, Add1, Srsf5, St6galnac6, Stard10, Stmn3,
Stmn4, Strn4, Stxbp1, Sult4a1, Syn1, Syngr1, Syp, Syt11, Sytl2, Tcl1b3, Tecr, Thra, Thy1, Tle5, Tma7, Tmbim6, Tmcc2, Tmem132a, Tmem151a, Tmem59l, Tomm6, Tpi1, Tppp, Tprg1l, Trank1,
Trim32, Trnp1, Tsen34, Tspan3, Tspan7, Tspoap1, Tspyl4, Ttc7b, Tuba1b, Tubb2a, Tubb4a, Ubc, Ube2v1, Uchl1, Usp11, Usp22, Usp5, Vamp2, Vcp, Vstm2l, Wasf1, Wbp2, Wdr6, Wdr82, Wsb2,
Ypel3, Ywhae, Ywhag, Zic1, Zkscan16

Gene set: ubiquinol 9962735 mouse GSE15129 sample 3451
Study: GSE15129
